Organism: Homo sapiens
Source: BioGRID ORCS
Library: Brunello (human) (CRISPRn, knockout, Cas9)
Format: Pool, positive selection
Genes scored: 19364
Analysis: MaGeCK
Hit criterion: Score.2 (p-Value) < 0.05
Study: Giovannucci TA (2021), PMID 34615851

Hits (1040):
NQO1, RFK, NFE2L2, AHR, FLAD1, DCUN1D5, LAMTOR4, TAF12, SMARCD1, ARNT, TBC1D3F, ADCY6, FOXF1, PPM1N, TADA3, MLKL, MED8, NASP, TADA1, YEATS2, TMEM203, LIN9, PHF20, IRF2, TNFRSF10C,
SNTB2, ZNF200, ELMO3, MYOZ3, RASGRP4, C1QTNF9, Control_29, CCZ1, SKIL, ZNF112, MED23, BRD9, LARP7, OR51E2, EDNRB, H4C12, PCCA, ELL2, UBE2T, ZNF787, TFF1, PEX2, HOXC13, CNOT7, ATXN7,
PLEKHG4, RUMY4, PHPT1, ZNF197, ABCC11, SRSF5, CTRB1, NLGN2, NBEA, CYP4F11, DPEP2NB, HS2ST1, C16orf78, FBXL20, FAM241A, CMTM4, STMN3, SERBP1, TFCP2L1, NCBP2, HPN, A3GALT2, C8orf44, NSFL1C, SAMD4B,
GPR50, PALMD, GH2, KIAA0513, SCAF8, CCT6A, OR8U3, CRYBA4, ARHGEF7, CBFB, STC1, SLC38A7, NRSN2, NUF2, MYRIP, SYNJ1, H2BC3, PGAP1, TMX4, TIPRL, PLSCR5, SYNJ2BP-COX16, LRRC63, H2BC8, TMEM202,
ARTN, OSGIN1, PAQR8, POMT1, TUBAL3, XRCC6, FLRT2, FOSL2, RARRES2, COMMD4, CNKSR2, PTP4A1, MED1, EBPL, PPIAL4A, KCNG4, CT62, SLC6A20, MCEMP1, SLC2A4, ADGRG5, MBD3L2, XKR9, ZNF23, FBXO48,
RPL26, TRMT2A, ASB17, GAGE12J, TIAM1, ATP2C1, ERCC6L2, TREML4, NTF4, ACSBG1, CTU2, MTMR9, IZUMO2, PLCH1, CDK15, INTS10, DNM2, WNT6, HSDL1, ZNF146, ZFAND3, ZNF324, CES2, METAP2, TRIM45,
VBP1, ZNF319, CLEC19A, CPNE7, ERICH2, INTS15, ZNF613, ZNF512B, BIN3, SUPT20H, LIMS2, BEAN1, CAD, ZNF597, NETO2, UGT2A3, ENKD1, ZKSCAN5, COX7A1, ZNF837, SRD5A2, NIF3L1, NR3C2, FTO, RNF40,
SH3BP2, KIF14, NBN, MAP1LC3B, MAG, PSMD14, SPC25, FLYWCH1, ZNF781, MAP3K4, FIGNL1, H1-5, TBC1D3E, FOXI3, ARHGEF3, GNL1, BSPH1, HMGN1, DORIP1, LINC02902, ABCC12, EFCAB9, UBASH3A, MAP1LC3B2, MEAK7,
NEFL, DCBLD1, WDR59, CNGA2, SOX12, RIDA, TCEAL6, SKIDA1, ING5, GABARAP, SLC49A3, ZNF536, ATP1B2, C2orf69, NPIPB3, TIMM44, TMSB4Y, TNP1, PNRC2, CFAP276, DCAF12L2, CENPBD1P, SNRPA, COX16, ZNF816-ZNF321P,
EYA2, GOLGA6D, SAFB2, TMEM229B, MUC5AC, RIMBP2, LIN37, PLA2G5, SMC1B, MRPS5, MBD3L3, Control_210, PLA2G15, UBQLN3, LTB, NDUFS2, GPNMB, LSM14A, POP4, FBXO31, GARIN2, IDH3A, NPIPA3, PAQR7, NANOG,
PTH1R, SUZ12, HENMT1, LPXN, LRRC71, EED, TRHDE, RBM43, EXPH5, NEU2, OR56B4, SCRN1, HES6, ARHGAP33, CAPZA2, TMC8, ABCA13, RFLNA, FNTA, DSTN, CCDC102A, SLC7A5, C9orf57, SLC12A5, POMK,
VN1R4, RAB11FIP2, GATAD1, KCNB1, ELAPOR1, ZNF444, FKBP14, WNT7A, TNC, KCTD15, RANBP3, MCM10, COL8A1, MED18, RSPH6A, NBPF6, HPGDS, CBFA2T3, NT5C1B, RPS7, ZDHHC14, ACVR2A, OR52L1, PODXL2, MAPK8IP2,
PSMD3, WWTR1, CUEDC2, RPS23, CCDC179, UGT1A7, ZNF624, ANKRD24, PPIL3, IFNL1, ATG4C, CALM3, PLVAP, GLT1D1, INSC, TMC6, ZNF714, ADGRG1, ZC2HC1B, SACK1C, INTS13, RAB3IP, P2RX5, SLC71A1, GBP6,
TRIM5, NSMCE4A, IGHMBP2, HIF3A, UHRF2, CES3, IL10RA, ICAM5, ZNF133, RFPL4B, CFC1, RALGAPA2, SMCO1, NIM1K, SMPD1, IPO13, ACTL7A, TLCD4, H2BC7, ADAMTSL5, ATP1B3, ZNF680, CST11, SLC9A5, TDRD7,
MSS51, FAM24B, NLRP13, MFNG, ACTR5, CALN1, TMX2, ZFP69B, HPGD, MC2R, UBE2I, LHFPL6, PPWD1, PNMA2, VHL, OR7D2, LINC02911, TMC4, DHFR, TXLNB, BRME1, SLC52A1, CARMIL1, CMIP, GCSAML,
TBPL1, IGF1R, UCP1, ACTA2, TAF5L, C2orf76, TFAP2A, MOCS1, 10638, CTC1, NFATC2, TBX2, CER1, IFNAR2, SAFB, PTK2B, ASB6, HTR1E, LRRFIP2, CYCS, DEPDC1, AIMP2, SLC12A4, PDCD6, MYSM1,
TSPYL5, TRPA1, ZNF705D, CBX3, PSMD2, ACTR3, TENT5A, ARPC1A, IRF8, VASH1, LRRC3C, SCRN3, CEP43, ASAP1, CTRL, MPP4, KCNN3, CWF19L2, ARL8B, VPS4A, FOXD3, LRRC74A, PAX2, APELA, CDIN1,
ABCF2, BANK1, KCNMB4, SSBP4, OR8H2, SUMO4, NOL9, GRP, TRPM6, EP400, DUXA, NLRP7, TP53, VPS8, FN1, DEFB107A, CLPP, LUZP2, VNN1, METTL22, ZSCAN26, PPME1, DDO, PMS1, IGFALS,
STING1, TFAP2C, PLEKHG1, SLX4, INO80, HES5, EIF5A, ACAP3, YPEL5, MT1F, ZFAND6, PLAAT2, EXO1, KIF18B, RBMS3, PLLP, ITGB3BP, NCEH1, SH2D1B, ZNF665, ZSCAN20, CIAPIN1, CTNND1, IFI27L1, UTP6,
CCDC25, STK32C, WDR17, SLC34A1, MTRNR2L8, BCL11B, SP140, TFIP11, B4GALT7, THYN1, TAT, ZNF415, SULT1A4, ARHGEF10, KRTAP5-1, CAMK2N1, MDH1B, THAP12, DNAJC25, PPP2R2A, MOB4, HLA-DMB, LRRC75A, TDP1, C14orf132,
TARM1, CPXM1, ZNF620, PANK1, BMPR1A, PRR23D1, TPX2, ZFHX3, KRT71, RGS19, MEP1A, NRM, GORAB, C8orf88, EZH2, DLC1, NOD2, ITFG1, NT5C, MUC22, NEB, FXYD6-FXYD2, ANKDD1B, RELL1, PHF11,
GLRA1, MAFF, PCP2, ZBTB18, TRDN, CHMP6, TMEM208, USP8, ST8SIA4, OXR1, KCTD14, NLRP4, OSTN, ZRSR2, CARD6, TRIR, MAGEA2, REV3L, GMEB2, HM13, CLEC3B, CCL16, VSX2, GAPDHS, GPAT2,
AKTIP, MIR205HG, COMMD2, F8A3, ZNF506, TSPAN12, SLC12A3, ZNF324B, RAB9A, PAK2, AIP, EHF, CCDC73, CFHR3, CHD3, ZC3H11A, H4C4, GATA2, GABARAPL2, UXT, RNLS, SHH, BORA, MTR, PHACTR1,
MEPCE, RSL24D1, ZFP1, MBOAT4, FAM120C, A2ML1, ZNF711, CLEC3A, INPP5F, NUP58, KCNH2, PLIN2, PKHD1L1, ORMDL1, NRAS, PRORP, C16orf54, MLLT6, PLA2G4B, ZNF219, CHRNA1, TERF2, NUAK2, SOX7, SP9,
EPYC, RIGI, CUL1, MED17, Control_212, FBXL3, PPRC1, SEC24C, GPR82, ADAMTS9, SCAF4, GLYATL2, ERICH6, TTC14, ERBB3, TMCO1, SNAI1, COL5A3, SNIP1, ULBP3, SLFN12, TRA2A, SMCR8, GPX2, CCDC47,
OR7A10, ACTR6, LYSMD1, MEIOB, CHSY3, SH3BGR, PTPRCAP, AFG1L, LRRC4B, TNFRSF25, ETFB, Control_87, BEST1, SGF29, ZKSCAN7, CES4A, WASHC3, KCNU1, RHBDD1, LINC02881, VDAC1, S100A16, MLXIP, EPAS1, LRRC7,
CRACR2A, TMEM270, MTRES1, OXTR, PSPC1, HERPUD2, METTL24, ROPN1B, CFAP161, PIK3C2A, RHOG, PRSS54, LMAN2L, NADSYN1, LPA, CENPT, GDF1, C3orf70, USP17L25, TMPRSS11B, RGMB, NDRG2, RGPD8, SPMIP1, VMP1,
GADD45B, TLX3, LIPT1, OR2K2, NFE2, FLVCR1, CT45A9, HAS3, PLCG2, ATXN1L, JPH3, MARCHF8, LRATD2, MED13L, TAP2, TLL1, PCGF6, ARL2BP, LINGO4, GALNT10, NPHS1, SOX30, EMC8, LINC02860, RPS26,
CACNG7, MAGEB18, MAPK1, LRR1, CETN3, SNTB1, HLA-DQB1, 401052, CDH8, MORF4L2, OBP2A, GAGE2B, MTFR1, SPHKAP, IL21, RPL10L, PRR23C, OR3A2, CCN6, UQCRQ, GPR78, TMEM131, CAMK1, RTP3, TRIM22,
USP53, RPL7, DTNB, GRAP2, IFNA5, CTAG1B, CNNM1, LINC02908, FXYD6, ZBTB17, OR52B6, SLC25A40, RASA1, CWC25, LYZL1, ERVFRD-1, C19orf48P, PCDHGB3, NIFK, ACIN1, FAM120B, PKD2L1, SIGLEC5, ZBTB37, CEP57L1,
SPRY4, DRG1, DEPDC1B, RASA4, OTUD7B, TNFRSF10A, FBXO10, SPANXC, ARC, TAX1BP1, NOP10, SLC1A6, NTNG1, TYROBP, OSCP1, CDCA3, OR4K15, PRAMEF1, GRIN2D, FABP3, PRSS27, OR2W3, CRYZL1, UBP1, LINS1,
H1-8, ADGRG3, CDH3, NBPF8, DTHD1, SLC16A7, IRF2BP1, GCNT2, FIRRM, VGF, ZNF776, RPL21, MDC1, ADSS2, CYB5R4, OR13D1, CYB561, WFDC13, TMEM39A, ZKSCAN1, TMEM190, H2AB1, PNPLA1, OR2T11, RUSF1,
DOHH, CMTM2, RPS5, ACOT8, CALR, BCL2L15, NFIL3, GPR4, CLEC18C, YBX1, IL3RA, TAS2R4, AXL, MMP26, BEND2, EMCN, EID2, ZC3H15, KLHL20, PRR32, PLEKHM3, SMARCA5, Control_247, SKIC3, HSD17B4,
LHX6, BCL10, Control_76, TCTA, Control_159, RAB3D, PRSS22, PRSS1, RNF115, CHD1, CT47A7, ELOVL6, GIPR, NFYA, PCDHB14, HOXB4, CFAP210, RANBP10, EID3, ZNF707, DHRS4, PTMA, EWSR1, C2CD5, GSK3A,
MT3, RAP2B, PPP6R3, ADD2, CDK11B, BTN3A1, ZNF792, PER2, UBL4A, CYB5D2, MYCBP, CHEK1, NDUFV3, GGT5, MEST, ZNF468, RGPD1, OR2G3, GNAT1, USP48, MAGEA9B, NIT2, SLC9C2, IGFBP6, SLC2A2,
FBXO41, NME6, RPS6KA2, OR2T2, ZNF570, PROCR, Control_20, CPN2, SYNCRIP, PDCD5, NCK1, ITGB2, TBX21, H3C14, NME9, LIMS3, KLF17, Control_63, ZFP2, C2CD2, ERCC5, NAE1, CIMIP5, DNAJB12, BTG3,
C2orf66, DDX28, RAP1A, CARNMT1, IMPDH1, NUDT5, XRCC4, ATP6V1H, INHBB, PPP4R2, POLR2I, ZNRF1, SPAG11A, ACP1, NID1, CELSR1, CCDC88B, OR2H1, GRIN1, TWNK, VCX3B, PPBP, OARD1, ZNF521, ANG,
RPS12, OSBPL2, CHCHD5, NPY2R, ZNF821, SLCO2A1, NPAS1, POLR2K, P4HA3, SMIM17, SERTAD2, ZNF610, SPATA17, KRTAP4-5, MSL3, CSHL1, IL1R2, TLR7, SPANXD, MYO18A, OR4M1, HCFC1, ZNF727, SHCBP1L, EXTL1,
VGLL2, CHAF1B, CFAP92, SNPH, TRMT13, COL4A5, MUSTN1, DPEP2, SNX25, ZNF543, OR5A2, ELP5, SRRM1, DEFB126, PTGDR, SH3BP4, MINAR2, DIP2A, GIGYF2, MRGPRX1, PTPRA, FUT1, TMEM88, CST3, H2BC5,
Control_114, DNAAF1, PDS5A, ZNF814, ZNF786, SFPQ, FGD4, GABRD, SYT14, LHX5, HNRNPA2B1, HSD11B2, AXIN2, S100A7P3, ECH1, CSTA, IRX3, BCAP31, DPEP1, ZNF70, POU2AF3, RGS7BP, PRSS35, PTPN21, TNFSF4,
SLC7A11, CYP26C1, CEP162, HSPBAP1, MRPL47, SAT1, C8orf44-SGK3, ANKRD11, SPRR2B, MRNIP, NINL, FBXL8, TEX28, IL36RN, LZTS3, HBB, LRRC8C, C10orf62, KCNG3, ANTKMT, C19orf47, ACSL3, C5AR2, PUDP, DEFB118,
RNF13, ZNF687, ZBP1, DLG2, MAGT1, USF2, BMF, MED13, MED24, SIN3B, MEIKIN, TSNAXIP1, INTS14, TNFRSF10B, ZC3H18

Screen: Increased drug resistance in Mel JuSo, CBK77 25 µM
Authors screened the Brunello library for genes whose KO conferred resistance to CBK77
Cells: Mel JuSo (Melanoma Cell Line)
Setup: Drug Exposure, 5 Days, CBK77 25 µM
Phenotype: response to chemicals
